Organism: Homo sapiens
Source: BioGRID ORCS
Library: Human Activity-optimized genome-wide library (CRISPRn, knockout, Cas9)
Format: Pool, phenotype screen
Genes scored: 273
Analysis: Etest
Study: Kerins MJ (2019), PMID 31010806

Hits (273):
TXNRD1, RPL8, VPS37A, KEAP1, QPCTL, NFE2L2, ATG9A, ECRG4, ATG10, SLC39A9, TMEM41B, SCFD2, TTC31, SESTD1, KRT74, MROH2B, KRTAP1-5, GNRH1, CD226, PI15, EDEM3, GCDH, POP5, MTX1, SAXO2,
STON2, SMIM8, NDUFA7, SPATA31J1, ADORA2A, P2RY11, GTF3C4, RB1CC1, FAM171A1, DUSP19, CTAGE1, CREBRF, FHL1, DUSP15, PPP1R27, ATG3, ATG12, ZNF479, TNIP1, DLG3, CNTLN, DAO, CUL3, PGA3, BTAF1,
HGS, CASP7, KANSL2, GLIPR1L1, ATG7, AGBL2, RPL22L1, SACM1L, TAPT1, TM9SF3, NOAZFP, GOSR1, ABLIM1, PELI3, BEND2, CAND1, NKX1-2, NPSR1, ARHGEF10L, RINT1, SPIN1, GSTZ1, CCDC138, RAB6A, TMEM26,
IFIT3, ZNF345, CLMB, MROH7, NEK7, NKAPL, TPD52L2, ERVFRD-1, NSD3, SLC10A2, KIF23, DIO1, EDRF1, PTH, TUBA3D, PNPLA1, BTBD2, SYCP1, NAE1, CLDN23, NUDT19, WIPF2, RAB35, ATG101, CYP2U1,
JPH3, ANO6, CACNA1B, ADCYAP1R1, SLIRP-OT1, IST1, TAS2R13, IFT172, NLGN1, NEUROD1, MON2, VPS41, PIGU, GNGT1, ARID4A, LSM4, LYZL1, ZDHHC20, TUBB, GDI2, C11orf91, ZMYND8, GNG12, MAP1LC3B2, DUSP14,
GAS2L3, TMPO, ADD3, ZNF577, ATP13A4, ZNF726, GNA14, POTEG, RBSN, KIR3DL3, STK26, TMEM61, BECN1, ADISSP, SEC23B, DNAJA1, ZMYM5, GSG1L, IL2RG, SUPT4H1, TM7SF3, SND1, FOSB, BAG6, NEDD8,
PCDHGA9, DENND2D, PRKAR2A, LYL1, SCX, LINC02910, TIPE3, CHRNA10, SEPTIN4, CAB39L, IL18, ADGRG7, STOM, ZNF850, KLHDC7B, COL5A2, RHCE, POU6F1, CAPS, RRBP1, FKBP1A, SEMA6C, PMS1, ZMYM4, RNF44,
PLAAT3, CTSL, LDLRAD3, DEFB108B, MUC22, RTBDN, SINHCAF, DAPP1, COLEC10, CTBS, CARD16, C5orf15, MMP27, CCDC160, BPIFA1, TRIM14, PRLR, SHFL, USP29, BOP1, TMEM250, TRAPPC6B, RICTOR, GPS2, GPD2,
CRYBB2, NLRP2, GPC4, S100B, DNPEP, PTK2B, USP17L19, CD101, CCDC171, ADAMDEC1, GJC1, IRF1, CHST13, GTF2E2, PLEKHA7, SCMH1, MNAT1, PGAP3, SCLT1, SAP30, IMMP2L, NRXN2, SSTR2, RAD21L1, MAGI3,
GSDMD, PLXNA1, STARD4, CELA2A, IFI44L, HRH3, LSM14A, SUMO3, CLCF1, TAF6, DPM1, PPIL4, TOMM22, STX2, CPNE8, SLC25A51, HNF4G, LRRC8D, VSX2, UBE2M, SGMS2, MANBA, WIF1, NAA60, FRK,
SPTLC3, RRP1B, CD8B, EMILIN3, BLOC1S4, CMC1, C10orf120, PIGF, HDC, LRRC8A, UBAP2, POLK, IGF2BP3, DPY19L4, UBE2Q2P16, TAF9B, F2RL2, P2RY4, RAB1A, CBX6, KRT9, LHPP, UBXN10

Screen: Negative regulators of NRF2 in HK-2, Blasticidin 10.0 µg/mL
KO of the hit gene results in increased NRF2 activation of a blasticidin resistance reporter gene
Cells: HK-2 (Kidney Cell Line)
Setup: Timecourse, Blasticidin 10.0 µg/mL
Phenotype: protein/peptide accumulation
